LJP007 HT29 24H-OSI-930-10
Homo sapiens, Enrichr library LINCS L1000 Chem Pert

Set type: genes differentially expressed after treatment with a drug or compound
Resource: https://clue.io/

Up-regulated or higher (45):
- ACKR3 (atypical chemokine receptor 3)
- ACTA2 (actin alpha 2, smooth muscle)
- ADGRG6 (adhesion G protein-coupled receptor G6)
- AOC1 (amine oxidase copper containing 1)
- ARMCX1 (armadillo repeat containing X-linked 1)
- BEX3 (brain expressed X-linked 3)
- CA2 (carbonic anhydrase 2)
- CALB1 (calbindin 1)
- CD24 (CD24 molecule)
- CD69 (CD69 molecule)
- CEACAM6 (CEA cell adhesion molecule 6)
- CKB (creatine kinase B)
- CLIC4 (CLIC family member 4)
- CNN1 (calponin 1)
- CRELD2 (CRELD disulfide isomerase 2)
- CXCL12 (C-X-C motif chemokine ligand 12)
- DLK1 (delta like non-canonical Notch ligand 1)
- DNAJB2 (DnaJ heat shock protein family (Hsp40) member B2)
- FBLN1 (fibulin 1)
- FCGBP (Fc gamma binding protein)
- FST (follistatin)
- GJA1 (gap junction protein alpha 1)
- GPER1 (G protein-coupled estrogen receptor 1)
- GREM1 (gremlin 1, DAN family BMP antagonist)
- H1-2 (H1.2 linker histone, cluster member)
- H2BC21 (H2B clustered histone 21)
- HSD17B11 (hydroxysteroid 17-beta dehydrogenase 11)
- ISG15 (ISG15 ubiquitin like modifier)
- LCN2 (lipocalin 2)
- MAPKAPK5 (MAPK activated protein kinase 5)
- MFAP5 (microfibril associated protein 5)
- MUC5B (mucin 5B, oligomeric mucus/gel-forming)
- NR3C1 (nuclear receptor subfamily 3 group C member 1)
- OLFM4 (olfactomedin 4)
- PHGDH (phosphoglycerate dehydrogenase)
- PLAC8 (placenta associated 8)
- PLPP3 (phospholipid phosphatase 3)
- PPP1R3C (protein phosphatase 1 regulatory subunit 3C)
- RAB4A (RAB4A, member RAS oncogene family)
- RGS1 (regulator of G protein signaling 1)
- RPS4Y1 (ribosomal protein S4 Y-linked 1)
- SLC4A4 (solute carrier family 4 member 4)
- SLC6A8 (solute carrier family 6 member 8)
- SPINK1 (serine peptidase inhibitor Kazal type 1)
- TUBA1A (tubulin alpha 1a)

Down-regulated or lower (25):
C6orf62, XPO7, TM9SF3, GRIA2, CCDC86, RPL27A, RND3, TMEM100, CXCL8, PLEC, ACSL1, BANK1, ALOX15B, SNRPE, YWHAE, RPL37A, KRT10, SEC22B, STUB1, RPL38, FOLR1, XIST, SCARB2, PTGS1, TBC1D9
